Organism: Homo sapiens
Source: Harmonizome dataset LINCS L1000 CMAP Signatures of Differentially Expressed Genes for Small Molecules
Set type: small molecule perturbation
Association: gene-small molecule associations by differential expression of gene following small molecule perturbation
Measurement: gene expression by L1000 assay

Increased expression (74):
SLC39A8, TPPP3, LPL, ENO2, FOSB, CCN2, ACOT13, MSLN, EFNB2, ISG15, TM4SF1, IFI6, SST, ENC1, OASL, EGR1, FOSL1, PCDH17, FOLR1, CES1, SCGB1A1, IFIT1, PTGS2, KLF10, MMP7,
CLGN, GPC3, MPPED2, ESR1, PODXL, CXCL14, TARBP1, P4HTM, ANOS1, CYP4B1, LGALS3BP, SOX9, AGRN, HBEGF, SEZ6L2, RBP4, LAPTM4B, ANXA3, PECAM1, DNALI1, HLA-DQA1, SLPI, CXCL8, SHANK2, BHLHE40,
IFI27, IFI44, MX1, CFI, IFI44L, CXCR4, G0S2, 1060P11.3, CYB5R1, PIK3C2B, TIPARP, TICAM1, TFPI2, HERC6, MECOM, NME5, MMP9, GPX3, CD24, ARHGDIB, TCTN1, RGCC, CXADR, CTSG

Decreased expression (61):
ACTG2, ARID5B, AURKB, AXIN1, CALHM2, CBR3, CCNF, CDK5R1, CEBPD, CEMIP, CXCL12, DDIT4, DMTF1, DNAJB1, DUSP5, FHL1, FZD7, GAS1, GATA3, GATA6, GBP1, GBP2, GPR137B, GREM1, HES1,
HOXA5, IGHD, IGHM, IKBKE, IRF4, ISG20, JADE2, KLF4, KLHL9, KYNU, LXN, MAGEA3, MAN1A1, MAT2A, NOTCH1, PAPSS2, PDZRN3, PLXNC1, PMP22, PNISR, RARRES1, RGS2, RHOB, RPP38, RUNX3,
S100A7, S100A9, SACS, SCGB1D2, SCGB2A2, SKAP2, SLC38A1, SOX4, SPON2, TCF7L2, TSC22D3

Set: BRD-K13390322_AT-7519_HME1_3_h_0.04_um
